# KU-C103655

Organism: Homo sapiens
Source: Enrichr library LINCS L1000 Chem Pert Consensus Sigs
Set type: genes differentially expressed after treatment with a drug or compound
Resource: https://maayanlab.cloud/sigcom-lincs/#/Download

Up-regulated or higher (248):
ABAT, ABCC3, ADGRG2, ADGRL2, ADORA2B, ADPGK, AEBP1, AGTR1, AKAP12, AKR1B10, ALDH1A3, ALDH3A1, ALDH3A2, AMMECR1, APBB2, APLP2, ARPC5, ARPC5L, BAALC, BAG3, BCHE, BEX1, BMP7, C1QB, C1R,
CA12, CACNA1D, CACNA2D2, CANT1, CD163, CD300A, CD69, CDC42, CDC7, CDCP1, CDH6, CDK6, CDK8, CELF2, CHRDL1, CITED1, CLDN1, CLDN7, CLTC, CNR1, COCH, COLEC12, COTL1, COXFA4L2, CRCT1,
CSPG5, CXCL14, CXCL6, CXCL8, DACH1, DCLK1, DEGS1, DNAJA3, DNAJB6, DNAJC12, DUSP1, DUSP5, ECM1, EGFL6, EIF4A1, EIF5, EIF5A, EMP1, EMP2, EPHX3, EPN2, ETNK1, F12, F2RL1, FABP5,
FAF2, FAM120A, FBXO11, FCN3, FILIP1L, FLG, FSTL1, GCLM, GFPT2, GJA1, GLRX2, GNAL, GNG11, GPATCH8, GPRC5A, GPX3, GRIA2, GSPT2, GSTA4, GSTT2, HEATR1, HERC6, HEY1, HMGCS1, HMOX1,
HNRNPAB, HOPX, HSPA13, HSPA1A, HSPA5, HSPA6, HSPB8, IDH1, IGF2BP3, IL13RA2, IVL, KCNAB1, KEAP1, KIAA0753, KIF14, KIF5C, KRT1, KRT13, KRT6A, LAMA4, LMO4, LPL, LRP4, LY6D, LYPD1,
LYPD3, LYVE1, MAFB, MAP2, MAP2K4, MCOLN1, METRN, MMD, MS4A6A, MSMO1, NAMPT, NBL1, NCKAP1L, NETO2, NID2, NOTCH2, NOTCH2NLA, NPTX2, NPY1R, NR0B1, NRIP1, NRN1, NUDT11, NUP85, ODC1,
OLFM1, OPN3, P3H2, PCSK1, PCSK2, PCTP, PDIA3, PDLIM2, PDZD2, PHACTR1, PHLDA1, PIR, PKP1, PLA2G2A, PLAU, PMAIP1, POLD4, PON2, PPBP, PPL, PPP2R2A, PPP4R1, PRKACB, PTPN13, PTPRE,
RAB5IF, RAC1, RAD23B, RBP1, RBPMS, RET, RGS17, RIT1, RNF128, RNF167, ROBO1, SACS, SC5D, SCEL, SCG5, SERPINB6, SFTPB, SFTPC, SFTPD, SFXN1, SGPL1, SLC39A6, SLC4A4, SLURP1, SPINK2,
SPINK4, SPINK5, SPON2, SPRR1A, SPRR1B, SPRR2B, SPRR3, SQSTM1, SRGAP2, SRPX, SRPX2, STC2, STK10, SULT2B1, SUV39H1, TACSTD2, TENT5A, TFPI, TFPI2, TGFBI, THBD, THBS2, THBS4, TIMP4, TM4SF1,
TMEM100, TMEM45A, TMPRSS11E, TNFSF4, TOP1, TRIB1, TRIM16, TRIO, TSPAN13, TSPAN7, TTC19, TUBB2B, TXNRD1, TYRP1, UBE2I, UCHL1, UGDH, UPP1, VCAM1, XYLT1, ZHX2, ZMYM2, ZNF750

Down-regulated or lower (246):
PRG2 STAG3 TRPS1 KLHL21 DEPTOR CLDN8 FBXL12 TNNT1 LSS CLNS1A ORM1 CNN1 ALDOB PLAAT4 SLC26A2 CA2 RARRES1 CYP27B1 VTCN1 LPAR6 IPO13 ALDH1A1 SCGB2A1 TOB1 SUCLA2
VAMP1 DHCR7 TBC1D4 AGRN UFL1 ADAMDEC1 CST7 OSBPL3 BDH2 PRAME GLG1 IRS1 HMGB2 ACTA2 FOLR1 CXCL11 MT1F EVI2A FXYD2 SCD5 ACAT1 CTSH FGF13 SEMA3C ATP6V1D
MITF CXCL9 WSB1 THBS1 IGFBP5 VEGFA LDHB AMIGO2 PODXL GAB2 TRIM2 MAGEA6 GREM1 ADAMTS5 FARP1 PPOX KIF3B PPP1R16B DLK1 ERBB2 SLC75A1 PTCH1 EFHD1 AAMDC PLXNB1
DTX4 ITGB4 MAGEA3 CRISP3 TMEM63A MYOF CYBA ALDH6A1 MFAP5 LRRC2 RFNG PLXNA1 GSN TPM2 UCP2 LTF DOK5 MS4A3 ANXA1 ISYNA1 OPHN1 ASRGL1 CHN2 HLTF GRHPR
MAMLD1 PLK1 MTUS1 PEG3 SERPINA5 SULT1C2 ST6GAL1 CDK4 GOLT1B RRAS2 DAAM2 HSD11B2 OGDHL QPRT RCAN1 OPTN GALNS CAPG PHYH PRRG1 TMEM123 CD74 SCGB1D2 LBH C3
CDKN1B GPRC5B FABP1 CXCL13 RDX PDP1 ADA2 VAT1 TMC5 TMPRSS3 COQ8A MT1G PFKM MT1E CYBRD1 GRAMD2B CHI3L1 DMXL2 EMX2 IFITM1 SLC5A6 KRT23 RPS6KA5 MT1X HSPB7
MAP1A CCDC170 PROM1 AMT CTSZ S100A6 MMP9 PAPSS1 CCNG1 HEXA MRPL48 MMP12 CD3D OXA1L FAM171A1 TXNIP SDC2 OAT SIGLEC15 DKK1 MEIS1 CXCL10 ZBTB18 RRAGD MECOM
TESK1 PABPC4 CDKN1C MPP1 NDUFA5 HNMT RTN2 PLCL1 CLC DLG5 CKB XK PEG10 GASK1B SPINK1 ENPP2 SNAPC3 VNN1 SHANK2 GAS6 GPNMB FTH1 CKMT2 PFN2 ABCA2
SRC HOXB2 GALNT6 GABRP CEACAM1 STAT1 SF3A2 EHF BSG EPS8L2 GNA11 CPA3 PADI2 SFRP1 PRKCQ IFNG MYL6B ZNF512B SLAMF7 POU2AF1 S100P IDO1 PCK1 SOX9 LCN2
PKP4 GREM2 RPP38 ACO2 FLNA FUCA1 TLR4 SOD2 MZB1 NDRG1 CD48 SYNM CLIC4 DNAAF1 ZFP36L2 KCNN4 ADAM10 PRTN3 SCPEP1 NPDC1 MT1H
